Gene set: GSE229973 4 V 5 CISPLATIN HUMAN
Species: Homo sapiens
Database: Enrichr library RummaGEO DrugPerturbations 2025
Study: GSE229973
Set type: genes differentially expressed after treatment with a drug or compound
Resource: https://rummageo.com/

Up-regulated or higher (301):
NOCT, SLC39A3, NFKB2, ARFIP2, HSPB1, TOR1B, GPRIN1, RIC1, STX3, TOX4, CSF2, ZNF165, SEC14L3, H4C15, URM1, PRPF4, F2RL1, MKRN2, SERTAD1, CYB561D1, GMNN, TRMT6, FLOT1, DHX58, DCLRE1C,
TMX4, NIP7, ZNF805, RBM48, NCAPH2, DEPDC7, IDS, XRCC2, MCM10, WDR45, HOXC9, TPD52L2, SIGIRR, KCNN4, CTR9, MRM2, KLF6, C1orf52, MFN1, PPP2R5A, PLEKHA7, SUV39H2, POLDIP2, RETREG3, IL15RA,
H2BC5, ZNF124, PNPLA2, PTPRG, RRS1, CD3E, DCLRE1B, NECAP1, SUPT20H, ZNF697, GDAP2, MFNG, CDKN2C, AP4B1, DPM2, DR1, SEC22B, ZNF23, DDX20, CIRSR, TGIF2, SELENOK, FAM219A, PRPF38B, APOBEC3B,
ATG4A, IL27RA, PPP1R11, HDIP1, KCTD3, MROH6, CTDNEP1, MINDY3, CDK2, TMEM167A, MTNAP1, NFRKB, H3C7, MRE11, RFWD3, RTN4RL2, MXD1, RAB35, ABHD13, SAP30BP, EEF1AKMT4, ARL17B, PDLIM7, WBP11, NIPAL1,
TNFAIP1, AP1S2, IKZF5, DCAF16, KIAA1191, STAMBP, SLU7, ZNF300, PROCR, TWIST1, PQBP1, CRYGC, CSF3, COA7, NPRL2, LRIF1, RIGI, RNF25, RMND5B, CENATAC, ZDHHC6, TIMM10B, PEX12, RUSC1, CTNNAL1,
CPNE8, BORCS5, CRLF2, C19orf25, PIGW, ATF3, ZNF317, AOC2, SOCS2, SHFL, HBEGF, TDP2, ACAD8, GOSR2, TMEM154, ICAM1, SNX19, DCUN1D5, MRPL43, CTTNBP2NL, PDLIM4, IFIH1, ZNF266, RHEBL1, ZNF101,
NEMP1, PPP1R15A, ZBTB26, CFAP251, KLF4, TEDC2, ZBTB39, OGFOD1, SNIP1, KLK5, EXOSC6, SPTY2D1, CNN2, FGFR1OP2, MORC4, DBNDD2, E2F4, NUDT19, BCAS2, BTN2A2, NIPA1, FYRD1, ZNFX1, SFXN3, ZNF787,
FOXJ2, ZNF257, POLR3D, RBM17, STK4, GARRE1, VPS26B, GNL3L, MASTL, UBE2G2, TBL2, DNAJC25, PRSS23, TMEM33, CXXC1, STAMBPL1, TMCO1, JOSD1, ZNF431, SNX15, ZNF394, ZNF780B, HMGN4, ERVK3-1, TOP3A,
MED17, FBH1, ARL5B, NRAS, ARCN1, DENND5B, LRRC8E, BLZF1, SF3B2, TMEM62, WIZ, FERRY3, RFC2, MOCS3, MAP7D1, OAS3, DPF2, AGAP2, RFC3, ZNF551, TIPIN, EMC4, ZNF699, SEC24C, ZNF530,
MAP3K14, SKA1, SLC71A1, UBE4A, FEN1, ZNF512, SENP3, BCL7C, MCM8, ZNF44, SLBP, TRAPPC4, ZYX, ZNF45, SLC35H1, TRIM26, USP17L2, PTPN23, ANAPC13, KRT14, ENTPD1, IFNL1, EBNA1BP2, CCND3, PPP1R18,
TMEM106A, CLDN7, DDX19A, HSD3B7, RANBP6, CSTF2, FOXR2, RNF141, CCP110, LY6K, CFAP58, CREM, SAR1A, GFOD2, TSG101, ACBD5, SEC23B, MED8, DDX47, ITM2C, CLTB, TOR1AIP2, LLPH, IFT56, ZFP69,
MMP14, RPL9, FOSL1, CHEK1, RHOC, RPA4, ADPGK, CASTOR2, MFAP1, TRIM7, CLCN2, CDC6, PABPC1L, SLC35A2, APOL2, DNAJC9, CHMP5, CD151, KDM6A, ZNF117, PEA15, ARMC7, COMMD3-BMI1, XPA, GRPR,
ERLN

Down-regulated or lower (749):
PKP4, USP32, PACSIN2, MAP3K4, PYCR2, TSPAN15, DNAJC10, NR2F2, TMEM168, GALNT2, PYGL, CNOT1, NFATC1, SNX27, SERPINB1, SPCS3, TANC1, ZNF185, PCNX1, PTK7, EXOC6B, AHI1, GABRA3, CFAP97, SPTLC2,
PSMB8, MYC, TFPI, FYN, ACO1, RYK, CYP1B1, APP, ALDH2, TNFRSF1A, SAMD12, DNAJC16, TRIM46, LRP11, PABPC4, GRAMD4, BAG2, KIF14, EXT2, ENOSF1, G6PC3, LEPROT, KRT222, ZFP36L1, NTAQ1,
SOAT2, DOCK2, FGF21, MXI1, GRHPR, OGDH, POU2AF3, YES1, IRF6, CORO6, FAM20B, RWDD4, MIS18BP1, TAGLN2, DLG1, TRAP1, MAPK12, KIF7, DIPK2A, KRT7, FOXA1, RTN3, GRK5, CPT1A, CLEC1B,
THSD4, GAGE12F, TMEM231, ATP11C, RBP1, TCF25, ARHGAP35, ADAM10, DENND1B, RAPH1, PRC1, PRKCH, NAA30, MUSK, MAFB, CTDSP2, PTPN4, KLHL9, IQGAP1, DHCR24, DHDDS, KLHL12, PLOD2, SCML2, USP9X,
DCTD, GABRE, ACACA, AASDH, MOCOS, XPO7, CARHSP1, LOXL2, F11R, GSTT2B, BEX2, SLC22A23, HP1BP3, NF1, BCAT1, ID1, ACO2, ITGA3, WNT9A, PPP1R12B, BMP2, TESMIN, NOMO1, RPS6KA3, NCKAP5,
DSG3, C2CD2, BABAM2, ASPH, UCP2, ELOVL6, ATP6AP2, HPS3, ASH1L, PTBP1, MYO10, IKZF2, SLC4A7, TCF20, ARHGEF10, TGIF1, DOCK10, MARCHF6, DESI2, NFIA, NSMCE2, EHD2, FAF1, TCERG1, IRX2,
CTNNA1, ENOX2, KIAA1671, VAC14, TMEM65, GPX2, METAP1, APBA2, HSPA2, HSD17B4, ARHGAP8, HECTD4, NIPAL2, TDRKH, IDH1, ACSF2, RPS9, ASS1, FASTKD2, MLXIPL, DDX17, FZD7, ZKSCAN2, SDR16C5, LPP,
NEMF, BASP1, ERAP2, TIMP4, PBX1, SLC41A3, AP5M1, RNF103-CHMP3, EPB41, ITGB6, ZNF24, GSK3B, EPHB2, KSR1, NTPCR, CFDP1, SLC39A10, SEL1L3, SIN3A, NCKAP1, AGAP1, HSD17B7, HS3ST3A1, KRTCAP3, ARHGAP30,
ARF6, SPSB1, UBE4B, TNKS, PPL, KLF13, SNX13, HEXA, CORO2A, MCCC2, RXRA, PSD3, SLC25A4, S100A11, DCBLD1, ACSL1, JAK1, XPO1, TBC1D7, USP34, PTK2, PCSK1N, ENAH, PANX2, KYNU,
NTN4, SLC7A5, ATP2B4, SDC1, NADSYN1, SERPINH1, PIM3, FMNL2, MSN, ITM2B, SERPINB6, RALGPS2, STAC, VPS13D, PFKL, WRN, XCL1, SCGB1D1, SRD5A1, CRTAP, NPDC1, HOMER2, ERC1, CAMKK1, CASP1,
KAT14, MMAB, NREP, SMCHD1, CAPN9, TMTC4, KATNIP, TSLP, OMA1, MIB1, NCAM1, C6orf120, RHOBTB3, KLF7, RBM39, FLYWCH1, GRSF1, FBLN5, ABI2, CD24, RAB4A, RPL3, HMGA1, SOD2, ALDOC,
PLXDC2, A4GALT, ITGA2, GLG1, KRT40, EMC1, ALDH3A2, ZNF638, HMGCR, CCDC88C, CD46, PTPRS, FERMT2, WASF2, TMEM87B, CYP26A1, DOCK9, MAP3K21, SNX29, TMED10, NABP1, SNN, C1S, RGS2, TBCB,
AGA, ROCK2, CES1, OGFRL1, PPFIA1, SARAF, ADAM9, PROSER3, TRERF1, FITM2, ITGAV, MMP1, MBOAT1, ALCAM, SCARB2, LIFR, PPP2R5C, MPZL1, FOXL1, RAB10, DDOST, FIBCD1, MYOF, FDFT1, MAPKAP1,
KTN1, CAPZB, RNPEP, GPRASP2, KANK2, ENO1, ENTPD5, CFB, STOX2, PLSCR4, ERP27, TCAF1, LMO2, CDC42BPA, G2E3, MED30, COL4A5, UBL4A, LAMC1, SCPEP1, FARP2, FADD, FBXO41, CYP24A1, PDE9A,
SSX2IP, TTLL12, SERPINE2, BBS2, ZNF827, ABHD2, PER3, GALE, PCDH7, LPGAT1, IFITM1, MEAK7, IFNGR1, ATF6B, ST6GALNAC2, SESN3, SFTPA2, LRP8, TPD52L1, NEK9, MTMR2, MSI2, ZNF704, ALDH1A3, TNFRSF21,
NEDD9, EIF4G3, ATAD2, GSDMD, DENND6A, OSBPL9, PODXL2, CNNM4, HDAC4, PODXL, TTL, DSC3, SYT17, MAP4, MYH14, EIF3H, RNF187, GSE1, ZNF397, MATN2, CASK, MIA3, PYCR1, CFI, IRF2,
PPM1A, SUCLG2, MTOR, ARFGEF3, SLC22A3, MPP7, PCYOX1, CD47, IGF2BP3, PEPD, SMIM10L2B, PARP1, GADD45A, SRSF4, RAB11FIP4, ATRN, GPR27, IDE, TBCK, TKT, THNSL2, GLYAT, MTHFD1L, TMEM9, RPRD2,
CYB5R3, DOCK1, BMPR2, ELP2, DENND1A, SOX4, RABGAP1, ALDH6A1, VWA8, P2RY1, ATXN10, TIA1, CKAP4, MAN2A1, PPP1R12A, EHBP1, CAPN2, ANK3, EDIL3, RALGAPA2, CTSC, MAP7, USF2, PRKCSH, DIO2,
ID4, DIS3L2, TMEM123, DOP1B, FTH1, MAPK1IP1L, ERMARD, NNT, LRBA, RTL8B, TXNIP, ERO1A, TMEM52B, MAP4K5, EIF2D, GNE, TBX19, TSKU, CLIC4, SCIN, MBNL2, RAB15, EFHD2, HADHA, HGSNAT,
DELE1, PEX14, CLSTN1, AKR7A2, MACROD1, GOLPH3L, FUCA1, UBE3B, PRG2, RAD21, ST13, NKX2-8, LPIN2, EHF, THBD, PRRC2C, USP48, NCOA1, MSMO1, TTC9, FAT1, MYO1D, AIG1, PCK2, LANCL1,
LMAN1, ZNF239, FAM184A, WASHC5, PTPN13, ENOX1, PFN2, TRIB1, SLC44A1, SH3YL1, INPP4B, UBE3C, YAP1, ADGRF1, PRR11, TLR3, ABCC2, HIF1A, KRT19, GRHL1, MUC1, PCMTD1, TMEM8B, MTLN, EPB41L1,
TC2N, LY6D, AGFG1, NCOA3, CTSZ, CHST11, ALDH5A1, CFAP263, EML4, WWC2, ING3, TMBIM6, FOSL2, RAP1GAP2, SRD5A3, ACAD10, PLXNA2, CHST2, RAI14, SPIDR, GPR156, MID1IP1, DGCR2, DLX5, JADE2,
SORBS2, ADGRL2, MARK1, TNS3, SLC16A5, STEAP3, SRGAP2, LRRC32, EXT1, PCDHB16, CDKN1C, TMEM131, TBC1D5, GNAQ, SORL1, LAMA4, UST, NOMO2, ELF3, SLC25A6, PATJ, RAPGEFL1, PCBP2, GPCPD1, CEP170,
TRPM4, CTNND1, EXOC6, PRKDC, NARS2, GALNT1, BLTP1, NSF, AP2B1, STAU2, SERPINB13, ADSS1, MAP3K5, PIGU, ASAP3, SEPTIN10, PARD3, TYMS, CNIH1, USP14, HSP90B1, ARPIN-AP3S2, HLA-A, IGF2R, CPNE7,
TRAPPC11, AARS1, XXYLT1, HADH, CERT1, DLG5, AP2A1, ITGA1, GPNMB, FECH, PTGFRN, PTPRA, XK, PPP2R5E, TECR, RYBP, ERAP1, RCC2, MTA1, CECR2, DAG1, CLASP1, SLC9D1, ZFP64, PAPSS2,
RAMP1, MEGF8, CD9, AMOT, GM2A, EIF4E3, KITLG, SMC4, MAOA, ROBO1, TTC7B, CCN2, LYN, STBD1, ECI1, RBPJ, IPO9, AGPAT5, PPP1CB, CLMN, CIRBP, SBF2, GNAI1, AGPAT3, KLHL5,
NRDC, SUMF2, DAPL1, PTPRK, SYTL1, NADK2, MED12, LPCAT1, METTL25B, DHRS3, STYX, SCD, ANXA8L1, XRRA1, ELMO3, WDHD1, RBPMS, DSG2, DOCK5, BTBD2, SYNJ2, SYT8, RTL8C, IL1RAP, SLCO2A1,
CCND1, CHURC1-FNTB, TMEM183A, GLB1, GALNT3, NUCKS1, SNCA, CAPNS1, PHGDH, TINCR, RHOBTB1, SND1, EN1, ALDH7A1, TRABD2A, PDK3, UTRN, UFSP2, PGAP1, STK39, ETS2, THOC1, VEGFA, PUM2, CMBL,
WNT4, ATP2B1, GNB1, GNPTAB, PERP, EYA2, EML6, SETDB1, CYP4F3, CNTN1, ATP2A2, RPRD1A, LPAR3, MEGF6, REPS1, CUX1, GBE1, ABCC1, KDM5B, MLH3, SPARC, ELOVL5, SAMM50, CPLANE1, TPM1,
PRSS8, ITGA6, RBFOX2, SOS1, PRKCZ, MRTFB, PTEN, KLF5, RHOF, NPHP4, SYNE2, PLD3, CCDC80, ARHGEF9, PCNX2, YY1, RAB3GAP1, RTL6, DDHD1, ECH1, ISOC2, DNAI7, UNC13B, NBAS
